Gene list: BRD-K67229323
Species: Homo sapiens
Database: Harmonizome dataset LINCS L1000 CMAP Chemical Perturbation Consensus Signatures
Set type: small molecule perturbation
Association: gene-small molecule associations by differential expression of gene following small molecule perturbation
Measurement: gene expression by L1000 assay

Increased expression (210):
DLGAP5, RAB2A, MED4, MED6, ACTA2, LYPLA1, MUC5B, CCDC6, COMP, CHMP1B, GSTM1, SUGCT, SPEF1, CD70, AKT1, NIPBL, FOXN3, RMDN1, B3GNT2, CRLF1, RB1, ABCA4, ZNF443, CDK5R2, TOP6BL,
METRN, LOXL1, PKIA, CORT, TLK1, ZC2HC1A, CINP, RBM7, NSMF, P2RX3, CEPT1, B4GALT7, AZIN1, PPP1CA, TAGLN, IFNGR1, SIGLEC8, BAX, ATP6V1H, TMOD3, AGPS, ITGB6, NR6A1, PCDHB12, AOPEP,
EXOC5, ELOC, OR10H1, HEY1, PHF11, TCEA1, NRG2, RFXAP, PSCA, BARX2, STK17B, ERH, NUDT3, PCNA, HPD, GLUD2, SWAP70, COL10A1, PTBP3, SNN, PHF7, CACNG3, SLC41A3, MEGF9, GMFB,
ERO1A, OLR1, DMAC2L, DEAF1, GPX1, SERPINA10, FMR1, ZXDB, SLC39A9, GLP1R, SPIN1, MTDH, ITPA, PLCH2, ZNF195, CTSD, ZFYVE21, E2F5, RFX2, ZPR1, PRMT1, PIN1P1, TRAM1, CDKN3, WFDC8,
ZFTRAF1, EED, EHMT1, ATXN3, ASPN, MCM4, EIF2S3, MYT1L, PEX16, LYPD3, THUMPD2, TAF9B, ENTPD6, PDCL, DYRK1B, KIF1C, MKRN3, GNA15, CCNB1IP1, TRAK1, PLXNB1, LRP3, TMED10, PLPPR3, GTF3C5,
CRIP2, PRDM8, PTPN3, CDS2, IDUA, TSPAN6, PSMA6, MRPS28, MMD, SPAG8, RAB14, PLEKHF2, TREM1, RPL14, ZBTB32, F7, RCC1, PRDX4, PACS1, PYY2, TBC1D2, AKR1C3, PMVK, EBNA1BP2, NRAS,
ETNPPL, HES2, SF3B4, CEBPA, FGFR2, MAPKAP1, TLX2, POLH, UBE2D4, MAG, ZNF185, ZNF428, S1PR1, ANOS1, RPS27L, TM4SF5, RCN2, TDRD3, MACROH2A2, USF2, KPNA3, HIGD1B, LTBP2, ARHGEF5, SLC1A2,
SDC2, EXD3, THBS1, CYP1A1, ANP32E, SPIDR, FSTL3, HNF1B, PTTG1IP, NT5C3A, FGF17, SLC35C1, SLIRP, RBBP8, SUMO3, SPON1, H2AZ2, DLST, RNF31, TXNL1, SCN3B, XRCC3, CALCRL, RBM3, RNF139,
CYP2W1, ANAPC15, PPP4R3A, MGAT1, NTM, EHD4, PLCB1, RGS14, HPRT1, ATP7B

Decreased expression (216):
APP, KPNA6, CNOT2, RAB36, ECHDC2, GTPBP2, FGF2, RBM28, LARP4, MAST2, STAT6, UBR4, SPG7, ATP5F1B, CSRNP2, CROCCP2, CBX7, CERK, STC1, GLYR1, IGF2BP2, EZH1, MARS1, ANKRD11, STK39,
RTL8A, MINK1, NBR1, HNRNPA1, CAMTA2, MTCL1, RERE, EIF2B3, ARHGAP25, GOT2, ENTREP3, SFI1, IFT27, FOXO3, GSAP, NPRL3, POLR2A, SF3A1, SRGAP3, HAUS5, NEMP1, PRKCQ, GGA1, CCND3, GALNS,
UBE2L3, CNOT1, EMC1, CHRDL1, PRAME, ZCCHC8, MMP3, KLRG1, TTC21B, MED8, TNFRSF25, ARHGEF2, PIK3CD, PROM1, NFS1, SCAMP5, BAZ1B, AIRIM, JARID2, HDHD5, ZNF280A, ENAH, UBE2O, NAV3, FOSL1,
SAFB2, ATXN2, ACSM3, NLRP1, CHST10, GTPBP1, PPP1R10, G6PC2, GON4L, YARS1, SMTN, FSCN3, TTC13, CSAD, COPZ1, BANP, FYB1, CD3E, RAB21, ATP6V0A1, RSPH14, DEFB4A, CKAP4, STX16, TMBIM6,
DHX16, COBL, SCN4A, TRIT1, NTS, ECI2, CYP2B6, ESYT1, ZNF767P, DYRK2, TTC19, IL10RA, PIGL, GDF15, SNX29, KIR2DL4, SNU13, IGFBP6, SMARCA1, NKIRAS2, KIRREL1, XKR8, WWC3, PIGG, RTL8C,
KCNH2, JADE1, IL11, ZFC3H1, IGF2R, UBB, CDK11A, MAPK8IP3, ACO1, SYNE1, DGCR8, FKBP9, LITAF, TRPA1, POLR3E, SNTB2, WBP2, CTC1, CISD1, IL1B, MFSD12, FICD, IL12RB2, KAT2B, SDC3,
SELPLG, ATP1B1, URB1, H2BC21, ADAMTS9, CALCOCO1, PIGV, RTCB, DVL2, BTN3A3, LARP4B, LARP6, PRDM4, KDM6B, ANKS1A, TAAR2, DENND4B, MORC2, TTC17, TIMELESS, FOXF1, AOC2, CDH7, NIBAN1, TMEM131,
ZZEF1, GOLGA3, MLXIP, DDX42, TCL1B, GLCE, GMPS, GYPC, CLCN3, HK1, DNMBP, UBR2, CSNK2B, UPF3B, JUN, BSDC1, KCNJ2, PIK3IP1, GOLGB1, GNG12, ENOSF1, COTL1, MMP1, PANK4, DEPDC5,
STK32B, TULP3, FAM193A, SF3A3, NOP2, TENT5C, ARHGAP45, UBE2L6, TCN2, ODAD2, LRP4, NVL, ETV1, SPOP, NECAP1, TMEM184B
